Organism: Homo sapiens
Source: Harmonizome dataset Carcinogenome Chemical Perturbation Carcinogenicity Signatures
Set type: small molecule perturbation
Association: gene-small molecule perturbation associations by differential expression of gene following small molecule perturbation
Measurement: gene expression by L1000 assay

Increased expression (21):
RPP38 ABCC5 GSTZ1 ATP11B RPL39L STIMATE LCN2 BLMH UBQLN2 HERC6 INPP4B SLC27A3 EAPP MYLK P4HTM CHEK2 UFM1 MCM3 CIAO3 IKZF1 EVL

Decreased expression (27):
PLEKHJ1, PCNA, CCNB2, CCDC86, HERPUD1, KDM3A, PLK1, CD320, DNM1L, HYOU1, SCAND1, PKIG, SUPV3L1, TLE1, C2CD5, HEATR1, PTPRK, SLC7A5, LDHD, PRPF4, NCK2, HMG20B, TLR4, ERBB2, PDE8B,
RASIP1, SECISBP2

Gene list: CRCGN009_HEPG2_24H:M09
hydrazobenzene 10.1 um perturbation at 24 h in HEPG2 (Carcinogenome)
